Gene set: Adnp Deficiency - NULL MUTATION mouse GSE4068 sample 719
Species: Mus musculus
Database: Enrichr library Gene Perturbations from GEO
Study: GSE4068
Set type: genes differentially expressed after knockdown, knockout, mutation or overexpression of the named gene
Resource: http://www.ncbi.nlm.nih.gov/geo/

Up-regulated or higher (215):
Ca2, Rpl10, Egln1, Cyba, Pcbd1, Amn, Bnip3l, Rps16-ps2, Txn1, Gm6402, LOC100503721, Ndufv3, Rpl28, Coq7, Rps23, Rpl14, Ctsl, Ftl1, Col1a2, Podxl, Rps2, Pabpc4, H19, Tcfl5, Mogat2,
Ezr, Rpl15, Ctsz, Cct2, Ldha, Plac8, Xlr3b, Rpl23, Nrk, Hexa, Rpl13, Klhl13, Rpl17-ps10, Aldoa, Rpl36a, Slc7a9, Fam162a, Krt18, Actg1, Tpi1, Rpl36, Kdm3a, Cltc, Rpl8, Cldn6,
Igf2, Npc2, Tuba1b, Rps29, Gm12508, Erdr1x, Arln, BC094435, Rpl37rt, Rps15a, Ifitm1, Pkm, Trim6, Rps17, Plp2, Copa, Pgk1, Bex1, Pfkl, Mt2, Atp6v1f, Gnpda1, Rpl17-ps9, Mtm1, Hyal2,
Rps13, Rpl37a, Rps9, Tdh, Slc2a1, Lgals2, Rps18-ps6, Ppp4c, Rps5, Gpc3, Fmr1nb, Eif4a3, Gpi1, Meg3, Rps14, GM19420, Slc2a3, Nherf1, Aldob, Spink1, Ftl2-ps, Ttr, Dab2, Rps4l, Gldc,
Rpl39, Rbbp7, Emb, Larp1, Plod2, Cstb, Cnn2, Afp, Rpl35a, Rps28, Npm1, Vps26a, Rpl9, Apoa2, Aldh9a1, Gcsh, Scpep1, Rps6-ps4, Stc2, Gcat, Hk2, Ubr5, Impdh2, Fdps, Actb,
Trf, Eif4b, Odc1, Hbb-b1, Krt8, Bex4, Ifitm2, Snhg6, Rpl41, Slc3a2, Ajuba, Pgam1, Rps11, Gm8225, Slc16a1, Rpl7a, Lgmn, Lin28a, Rpl27, Naca, Gpx3, Mt1, Syce2, Apob, Eif3f,
Gmnn, Rps3a1, Bnip3, Gm9790, Lamp1, Gm16374, Bsg, Apoe, Mrto4, Aprt, Rpl27a, Cited1, Igfbp2, Rpl23a, Zfp991, Rplp2, Gm10709, LOC630855, Ugdh, Apom, Pmp22, Selenop, Rbp4, Gnb1, Ca4,
Tceal9, Slc2a2, Atp5mj, Pdk1, Ctsh, Apoc2, S100a11, Rpl19, Gm5805, Ctsc, Rpl34, Eif4a2, Atp6v0c, Snx3, Ddit4, Tex19.1, Msmo1, Rpl31-ps12, Stx7, Adnp, Tnks2, Mrpl23, Rpl26, Pdha1, Hmgcs1,
Apoa1, Cct8, Cubn, Trap1a, Morf4l2, Morc4, Fau, Rhox5, 2010204K13Rik, S100g, Phlda2, Rplp1, Tbrg1, Rps26, Eno1b

Down-regulated or lower (385):
Ywhaq, Ccna2, Nnat, Sox2, Sumo1, Snrpa, Twist1, Oaz2, Med8, Ran, Ywhae, Phf5a, Srrt, Cdh11, Ndufa12, Ap1b1, Nr2f1, Gas1, Calm1, Polr2a, H3f5, Arhgdia, Vdac3, Ube2c, Ssna1,
Ehmt2, Vim, Crabp1, Rpl4, Csde1, Tpm4, Rnf5, Smarce1, Calu, Ccnd2, Nme2, Stmn1, Pkdcc, Gm4076, Oaz1-ps, Srp68, Pa2g4, Ppp1r14b, Dynll1, Tpt1, Cdv3, Cggbp1, Pdia3, Znrd2, Crip2,
Gm3150, Xist, Hnrnpa2b1, Snx17, Rbbp4, Dnajc7, Myl2, Rcn2, Atp5mc3, Hp1bp3, Pin1, Dbn1, Marcksl1, Chchd2, Zfp362, Usp5, Pfn1, Atp5f1a, Nudt4, Limd2, Tma7, Hspa5, Cdk9, Prmt1, Ckb,
Nap1l4, Elavl1, Mest, Snap47, Pcbp2, Slc25a4, Hmga1b, Cdk1, Rangap1, Aurka, Cenpa, Puf60, Myl9, Kpna2, Naa38, Pbdc1, Tcf12, Snrnp27, Matr3, Anp32e, Litaf, Tcea1, Mtch1, Chchd2l2, Dctn2,
Txndc5, Hmgn2-ps1, Hba-a2, Ywhab, Usp10, Cs, Vegfb, Jund, Cdc34, Caprin1, Mad2l1, Psmb5, Map7d1, Phf10, Psmb7, Prps1, Igfbp5, U2af1, Gng10, Spsb4, Selenow, Birc5, Pebp1, Psmd6, Sf3b4,
Sumo2, Tbcb, Pcbp1, Hmga2, Ykt6, Cycs, Pcna, Pclaf, Cyc1, Mfap2, Atp2a2, Eif3g, Mrpl12, Sap30l, Lsm3, Polr2l, Wdr6, Ywhag, Mlf2, Kpnb1, Nme1, Prpf19, Nt5dc2, Hbb-y, Dynll2,
Gstp1, Mcm5, Banf1, Sfpq, Ube2e3, Meox1, Ssr3, Enah, Sar1a, Hba-x, Sf3a2, Fen1, Prrc2a, Prkar1a, Fkbp4, Fus, Lypla2, Aamp, Serpinh1, Arl6ip4, Rrm2, Ssbp3, Rps10, Meis2, Bud31,
Akr1a1, Dpf2, Timm13, Marcks, H2az2, Ppdpf, Chtf8, Atp5mc1, Ranbp1, Gm6788, H2ax, Rbmxl1, Macroh2a1, Psmd2, Igfbp4, Hspa8, Uqcrh, Srsf1, Hsp90aa1, Rhob, Hnrnph1, Tmem147, Ptbp1, Col26a1, Vcp,
GM19558, Dlk1, Rps15, Ahsa1, Oaz1, Lrrc59, Ero1a, Nppa, Cox5a, Calr, Mdk, Hint1, Srsf9, Carm1, Ube2l3, Ythdf2, Nedd4, Prep, Snrnp70, Mknk2, Kdelr1, Vps72, Ywhah, Nrep, Dnaja1,
Set, Ubxn1, Cacybp, Rcbtb1, Cnot3, Ptms, Rrm1, Eif4g2, Basp1, Eif5a, Gm2710, Hsph1, Siva1, Sox11, Ccni, Pacs2, H2az1, Pcbp4, Crabp2, Sulf2, Hmgb1, Ndufa11, Ssrp1, Amd1, Rpl22,
Rpl14-ps1, Swi5, Tmpo, Tardbp, Zbtb12, Zfp423, Hnrnpu, GM3601, H1f10, Srsf6, Rps27l, Snrpb, Cnot6, Eif5, Pttg1, Rab8a, Prdx6, Ppp1ca, Fscn1, Suclg1, Atp5po, Dnajc9, Ubc, Tspan3, Sdhc,
Trim32, Tmsb4x, Cks1b, H3f3a, Anapc5, Cdc37, Hnrnpll, Msi1, Top1, Snu13, Hmgb3, Bex3, Selenoh, Tcf3, Vash2, LOC100504949, Actc1, Metrn, Dynlt1a, Hnrnpf, Polr2m, Ccnd1, Mat2a, Fabp7, Midn,
Tpm1, Magoh, Serpinf1, Daxx, Col2a1, Pomp, Samm50, Sae1, GM20253, Hnrnpa3, Cdk4, Arl2bp, Tfdp1, Srsf7, Cd24a, Rcc2, Prmt5, Cdk2ap1, Sdhb, Lsm2, Eif4h, Prdx2, Mrfap1, Gm10335, Eif2s3x,
Vamp3, Eif4a1, Rab5if, Slc25a5, Dctpp1, Zic1, H2ac23, Rad23b, Ube2d3, Gm2223, Sf3b2, Sfrp2, Sox4, Emg1, Ndufs2, Ppp1cc, Slc38a2, Zfp422, Atp5f1b, Nde1, Eef1g, Phb2, Ei24, Dhx15, Fez1,
Bzw1, Hbb-bh1, Hnrnpl, Gm6793, Snrpe, Zranb2, Uqcrc1, Ptov1, Rps8, Wbp11, Rac1, Pgls, Rnf10, Ddah2, Srsf2, Fabp5, Prrx2, Tubb5, Pdap1, Atp5pf, Eif4g1, Ctnnb1, Rpl11, Cox6a1, Tead2,
Phc2, Slbp, Anp32a, Mrpl30, Serp1, Ctbp1, Cks2, Sox3, Psma4, Dcakd
